Set: fenofibrate homo sapiens gpl4044 gse15494 chdir
Species: Homo sapiens
Database: Enrichr library Drug Perturbations from GEO 2014
Study: GSE15494
Set type: genes differentially expressed after treatment with a drug or compound
Resource: http://www.ncbi.nlm.nih.gov/geo/

Up-regulated or higher (325):
0610006I08RIK, 1110006G14RIK, 1110008L16RIK, 1700012H17RIK, 1700019O17RIK, 1700110C19RIK, 1810058N15RIK, 2300003K06RIK, 2410133F24RIK, 2700062C07RIK, 4921505C17RIK, 4921534E14RIK, 4930505O19RIK, 4930533D04RIK, 4930556A20RIK, 5330430B06RIK, 6720475M21RIK, A130013F12RIK, ABCB6, ABL2, ACOT9, ADRA1B, AGBL3, AGRN, AIMP1,
ALMS1, ASB4, ASNS, ASPM, ATAT1, ATF2, ATP2C2, ATP6V0C, ATXN1L, B230119M05RIK, BATF, BBS5, BMP2K, BMP7, BNC1, BOP1, BRD7, BRIX1, BTBD9, C11ORF48, C78226, CACNA1D, CAMLG, CAPRIN1, CAST,
CBX6, CCDC14, CCDC163, CCDC80, CCR3, CCSAP, CCT6A, CD163, CD164, CDH23, CEBPZ, CES2, CFDP1, CG15478, CG1583, CG5867, CG9331, CHST11, CKB, CLEC10A, CNOT12, COG1, COL3A1, COPE, COQ10B,
COX7B2, CPT1C, CRYAB, CRYGB, CTLA4, CTTNBP2, CUL4A, CXCL10, CYB5R1, CYTH1, D19ERTD737E, DAK1A, DAPF, DCAF1, DDIT3, DDX49, DEDD, DERA, DMRTC2, DNAH2, DNAI7, DNAJB13, DOCK7, DOK1, DRAM2,
DUSP8, EDIL3, EIP63E, ELF2, ELN, ENAH, ERLIN1, EVI5L, EZH1, F13A1, FAS, FAT4, FCAMR, FERMT3, FGB, FGF20, FLJ12120, FNBP4, GALNT17, GASK1B, GATA4, GCK, GEMIN8, GFOD1, GIGYF1,
GLRX3, GM10859, GM6150, GNPAT, GNPNAT1, GPC6, GPR174, GPR183, GRIA1, GSTM5, GTPBP6, H2-AB1, HCRTR2, HLA-C, HMGN4, HTR6, HUTG, IDH1, IL2RB, ILVB, INPP5E, ISG15, ITGB1BP1, ITGB8, ITIH1,
KARS1, KCND1, KCNJ4, KCNS1, KCTD1, KLF3, KLK9, KRCC1, KRIT1, KRT18, KRT75, LAMA3, LATS2, LCE1F, LOC100131096, LOC100910900, LOC665506, LPIN2, LP_0248, LP_1237, LP_2463, LP_3006, MAGEB2, MARK1, MBNL1,
MBTPS1, MCCC1, MCM5, MED18, MED21, MIER1, MKNK2, MMP15, MON2, MPPED2, MRPL2, MTCH1, MTNR1B, NABP2, NAP1L4, NBR1, NEAT1, NGEF, NID2, NIFK, NPPB, NUP58, OBOX6, OLAH, OLFR1411,
OLFR514, OS01G0361800, OS01G0559600, OS02G0264800, OS04G0531300, OS08G0430600, OS08G0542100, OS10G0534600, OSGEP, OXCT2B, PAQR6, PAXIP1, PCF11, PCNP, PCTP, PDE9A, PDZK1, PFLA2, PHACTR1, PHKB, PIAS3, PLEKHM1, PLXNA1, POFUT3, POLVGP1,
PPP1CA, PPP3CB, PRKCA, PRORSD1, PRR13, PSMD6, PUF60, RAB33A, RAD51AP1, REL, RGD1561602_PREDICTED, RGMB, RGS19, RMND1, RNF114, RORA, RORC, RPL11, RPL11A, RPL31, RPS21, RTKN2, RYR1, SDHA, SEC31A,
SEL1L3, SERINC3, SFRP5, SH3TC2, SIGMAR1, SIKE1, SLC11A2, SLC16A5, SLC22A5, SLC25A23, SLC29A1, SLC38A1, SLC51A, SLC7A11, SLL1634, SMAD7, SMARCB1, SNHG5, SNRPB, SNRPC, SNX12, SNX13, SNX6, SPEER4F, SPI1,
SPRR3, SRGAP3, SRP14, SRP68, SRPK2, SRSF4, SSR3, ST, STON1, STXBP4, SUPT3H, SYNC, TBC1D19, TBL1XR1, TCP11, TCP11L2, TFB1M, TFDP2, THEM4, TIF34, TMBIM4, TMEM116, TMEM176A, TMEM239, TNP1,
TRIM29, TRIM9, TRIP11, TRKH, TRPC4AP, TSPAN2, TWIST1, UBE2M, UBE2S, UGT1A9, USP46, VAC14, VCAM1, VDR, VMN1R148, VPS37D, WDR53, WDR5B, YBFC, YJL107C, ZFP609, ZMAT5, ZMYM1, ZNF48, ZXDC

Down-regulated or lower (151):
1600014C10RIK, 1700023D19RIK, 1700041C02RIK, 1700106J16RIK, 2210414F02RIK, 2310007B03RIK, 2610202C22RIK, 2900026A02RIK, 9030025P20RIK, 9130019P16RIK, AARS1, ABCB1B, ACCSL, ADTRP, AI414108, ARSB, ATP13A4, B230112C05RIK, BCL11B, BUB1B, C80581, CACNA1G, CALM2, CG17010, CHCHD3,
CISD2, CITED4, CLCN4-2, CNOT6, COL2A1, COL4A2, CORO, CRADD, CREB5, CSN1S1, CTBP1-DT, CUX2, CYP27B1, CYP2B9, D11ERTD142E, D6ERTD318E, DHRS7, DLGAP4, DLL4, E330034G19RIK, EDNRA, EGLN1, EGLN2, EIF4B, EIF4G3,
ELK4, ENAM, EXT2, FLT1, FNTB, FRR, FRYL, GARS1, GMFB, GPAA1, GSPT1, GTF2A2, HGD, HLA-G, HMG20B, HS1BP3, IFI16, IFT43, IL2RA, IL7, KLK4, LMOD1, LOC434391, LOC439949, LOC642940,
LOC691143, LOC732037, LTF, MAP2K6, MASP1, MC4R, MEST, MUC1, MXD4_PREDICTED, MYH9, NDUFV2, NEURL1B, NFIA, NLRP12, NOL10, NUTF2, OLFM1, OS02G0153200, OS02G0480900, OS06G0634300, OS06G0698748, OS10G0485100, OVOL2, P2RY12, PCSVGP2,
PDLIM1, PEX6, PIAS2, PLOD3, POLR3G, PPP1R9A, PPP2R3A, PPY, PTMS, PTPRB, REV1, RGD1562246_PREDICTED, RHO2, RIOX2, RIPK4, RWDD1, SAT1, SATB2, SERP1, SERPINH1, SIGLEC5, SIRT5, SLC22A4, SLC30A7, SLR0459,
SMC3, ST8SIA1, ST8SIA2, SYNGR1, TBC1D1, TCEAL4, TFAM, TGFA, TK2, TNFRSF10B, TNFSF11, TRIM28, TRIM29, TRPM6, TTR, TYRO3, UBE2L3, VDAC3, YGDR, YIPF4, YWHAQ, ZFAND5, ZFP704, ZFP800, ZNF281,
ZNHIT3
